Perturbed factor: TFAP2C (DataSet_01_312)
Species: Homo sapiens
Database: KnockTF
Method: differential expression after knockdown or knockout of a transcription factor or cofactor; direction is not given

Most changed genes, in the source's order (500):
IFI44L, IFI44, MX2, BST2, IFIT1, IFIT3, IL7R, DDX60L, LAMP3, SAMD9L, ISG15, EPSTI1, IFIT2, RIGI, IRF9, ESM1, RSAD2, PMAIP1, IFI35, SAMHD1, HCP5, MIR296, PSG6, PLSCR1, ULBP1,
TFAP2C, MIR4279, NAV3, USP18, CLCA2, IFIH1, AKR7L, PSAT1, SP100, CXCL10, PHGDH, IRF7, MAP2K6, CLTRN, GMPR, IL20RB, ARHGEF6, SP110, XAF1, CD274, MIR519A1, HMGA2, EIF4B, PDCD1LG2, IFIT5,
SAMD9, AIM2, PNPT1, NNMT, CCL5, DTX3L, IL11, CXCL2, TMT1A, EIF2AK2, MIR4299, DAPP1, GBP4, EDN1, GREM1, MMP13, MIR4309, CRCT1, EID3, SPDYE3, PCSK1, LAP3, MIR4251, ANXA2, KRT6A,
TDRD7, MIR761, TMEM140, NMI, FGF2, REC8, ANTXR2, MIR4255, KRT72, MIR635, MIR516B2, CD86, MIR183, CCL3L1, XDH, TRIM21, MIR221, ARL4C, CD14, UBE2L6, CCL2, SPDEF, CEL, LINC02903, TP53,
FGF5, MACC1, MIR4310, TRIM64B, CXCL11, ETV7, BIRC3, MIR222, EIF4EBP1, SPHK1, S100A7, MIR4266, MIR363, AMZ2P1, PSPH, CCDC34, LOC441666, CCL8, IL24, MMP1, CCL3, FGFBP1, PDCL2, DPPA2, MIR30D,
BLZF1, GPR85, GPR82, VEGFC, DKK1, CRABP2, NRARP, TMEM139, TIPIN, CSTA, MIR521-2, MIR96, ANKRD45, FOS, TM4SF1, MRS2P2, PAPSS2, DLL1, LOC729966, GINS2, DOCK11, GK, ASS1, STC2, MIR491,
CLU, CFL2, ACTR3BP2, SYTL2, PSG5, IL6R, ERBB3, IFITM1, CGN, CFAP299, MIR4256, ISYNA1, TRANK1, DUSP10, MIR1293, MNS1, CDCP1, ISG20, ANKRD36BP1, ATF3, RPSAP52, RHOV, MIR4276, ASCC1, NGFR,
THBS1, DHX58, PSG4, LXN, CCR2, IL33R, VSNL1, FST, GLDC, SUSD2, KRT76, STAC, CIMAP1B, ADRA1D, BMAL2, FAABTP, IL20, SALL3, DPP3, MIR520F, MPZL3, CLDN4, ARID3B, PRR11, CD68,
ANXA9, PCDHB1, MIR3121, ENC1, OTOAP1, LOC100129620, NAPSB, SHFL, LOC340017, CFHR2, RLBP1, FLT3, LOC145845, MYPN, LOC440173, CTSS, SOX9, FOSL1, ALOX5AP, PLSCR4, SCG5, MIR3170, CENPW, PPBP, PSG1,
KRTAP4-11, CALB2, ZNF714, MIR1236, IHH, TXNRD1, LDLR, GPX2, CDK19, CLYBL, MIR24-2, S1PR4, CCNE1, TMEM62, LCE5A, DES, CLIC4, HSD17B14, MCM2, SHMT2, HESX1, MIR583, AACSP1, EDDM3A, LOC494127,
MIR2861, PHLPP2, CFB, KLF6, CSH2, PCNA, CTH, CAVIN2, CEACAM1, CPEB3, GRAMD2A, TEX9, POU3F4, DDAH1, HIC1, MAD2L1, PTGIS, MIR376A2, SFN, UNG, S100P, MIR4326, JAKMIP1, MIR134, PHYH,
LRRK2, STRA8, MIR331, DLC1, CXCR4, KRT14, MIR3924, RP1L1, PARD6B, ODAPH, LRRCC1, HNRNPA1L2, ZNF732, TLR10, RTP3, TIMP3, LMBR1L, SCD, SNRPD2P2, DPYSL2, IMPA2, MAP4K4, AGR2, NUDT1, DCAKD,
CALML4, ISM1, NPM3, SELL, KRTAP4-7, FBXO47, KRTAP5-2, MBNL3, TRIB3, ANKRD52, MIR7-1, CCL7, FGF19, SLED1, MIR516A2, CFAP68, MIR3189, ERRFI1, TMCC3, NUCKS1, HEY1, ADAM33, C19orf48P, MRFAP1, PCBP3,
SYBU, MBNL2, KLF4, SYT17, MIR523, HCG4, MIR9-3, MIR135A2, ACSM3, DDIT4, MIR4307, MIR125B1, MAP3K8, GBP5, IARS1, CHL1, HTRA1, PHF11, ACACB, WWC1, TPI1P2, ARHGAP29, CCDC110, TRIM25, KPNA7,
ARHGAP24, TAMALIN, OSM, TYMS, MIR3169, MIR1229, CARS1, DEPDC7, UBA7, WDR76, MIR934, FGFR3, MIR4282, KRT73, GALNT5, GPT2, HINT3, RASA2, MIR1827, CREG1, CCNB2, FERMT2, LOC389705, YARS1, ASPA,
CLDN1, AXL, GPR152, TMEM71, MIR3117, BCO2, EOMES, ANKRD30B, MIRLET7F1, KCTD14, ZSCAN12P1, DSC2, DBH, IMPACT, SHISA5, RSL24D1, TCL1B, LOC442132, MIR19B2, SYNPO2L, GEM, CDC20, PGAM1, NIPSNAP3B, MIR23A,
VIPR2, ENPEP, CYB5D1, RHOB, MIR16-2, LYN, MIR548C, DTD1, HERC3, TRAIP, HP, RGS4, INO80C, FILIP1L, CIB1, MIR33A, DSCAM, TSSK6, BRI3BP, TP73, CDK11A, FAT4, MIRLET7C, HSPA4L, KRTAP2-1,
SSBP2, GCNT7, STX11, SFTPA2, TNC, SKA3, IGBP1, PDCL3, EXD1, KRTAP3-3, VNN1, RUFY4, ADAM19, MIR140, S100B, TMEM185B, MIR3662, MIR410, HMGB3P1, IGF2BP3, C8orf33, MIR548Y, GLT8D2, VLDLR, CDCA7,
LY86-AS1, SCARNA15, PGLYRP4, KRT23, GNPNAT1, AARS1, MMD, POU5F1, LYST, VWA5A, MIR526A2, RNF38, STX19, LOC728024, PMS2, CD40LG, AADAC, TMEM45A, CYB5R2, KRT10-AS1, YOD1, CCDC15, LRRC28, NFIX, PMP22,
TPH2, HNRNPA0, ZP4, RASAL2, AMBP, MFAP4, ZNF727, TFPI2, PBX1, LOC100131347, KHK, C16orf46, CENPV, HNF1B, ADD2, ZNRF2, MIR874, DAPK2, C14orf93, RWDD2B, EDAR, RCSD1, MIR522, PLAG1, CHEK1
